Gene set: fosamprenavir
Species: Homo sapiens
Database: Harmonizome dataset LINCS L1000 CMAP Chemical Perturbation Consensus Signatures
Set type: small molecule perturbation
Association: gene-small molecule associations by differential expression of gene following small molecule perturbation
Measurement: gene expression by L1000 assay

Decreased expression (1):
GNAS
